Organism: Mus musculus (genes given as human orthologs)
Source: ChEA3 benchmark signatures
Content: genes that go up after a single transcription factor is knocked out, knocked down or overexpressed (GEO study)

Genes (321):
DCTPP1, VCP, MRPS22, BEX2, FLNA, SPCS1, GOT1, H3-3B, RPL10, MYL6, BZW1, ACAT2, UQCRC2, CSDE1, NME1, RPL6, TNNI1, DDAH2, SRP19, NDUFA9, EIF3M, ACTA2, CCT8, STMN1, RPL5,
TCEAL8, RPL34, RPS2, TCEAL9, SRSF5, GSTA4, HSD17B10, SNRPG, BIRC5, RPL4, PPIB, MRPL18, CRMP1, MRPL12, TAF9, RANBP1, CDC37, EXOSC7, CSRP2, RRP1, GABARAPL1, SQSTM1, NDUFB3, UQCRC1, AKR1A1,
SUMO3, PSMD8, PRMT5, PARL, SOD1, CRABP2, MYL7, H2AZ2, USE1, SEC13, TTC3, HMGB3, PFDN5, HSP90AB1, ERH, CHCHD1, RRM1, IMMP1L, PSMD4, ATP5F1B, TSPAN3, MRPL42, RPL19, MEST, STOML2,
MDH1, CCT5, SPCS2, COX5B, SSRP1, HNRNPA1, UROD, TMEM147, COPE, BSG, RPS9, ABRACL, PSMC3, BEX3, SELENOK, GOLM1, BNIP3, CHCHD2, PFN1, PCBP4, HNRNPF, TARS1, EIF6, PSMB6, ATP5F1A,
CSNK2B, TPM1, TPM4, DCTN3, RPL12, MAGOH, EIF3K, PSMB5, TNNC1, POLR2G, RPLP0, ATP5MF, PSMA4, SDF2, IGF2, RPL8, IK, HSPA8, RFC3, MAGED1, ATP5MC3, RPL36A, HSBP1, NDUFA2, UQCRH,
IGFBP2, SEC61G, TMSB4X, NSUN2, VDAC2, CST3, SNRNP25, SNU13, DCAF13, ARL6IP1, RPL18, VBP1, RPL7A, STMN2, SNRPB2, SF3A3, SNRPD2, CALM2, MTCH1, COA3, SERF2, GARS1, ARPC1A, FKBP4, ATP5PO,
TMEM234, NDUFV2, RPL7, MED4, PGK1, AHCY, RPL11, TRAPPC1, PSMB1, PIN4, EIF3D, PPP1R14A, TAGLN3, FUNDC2, COPS4, NACA, NHLH2, LDHA, ATP6V1F, MALAT1, ASNSD1, ATP6V1G1, PSMB4, MSMO1, ATP5PB,
BLMH, H1-0, NDUFS2, DSTN, RTN1, RPS7, DLL3, ID1, CHMP2A, TUBB3, MAGED2, NDUFS3, MRPL32, MANF, DDIT4, SMU1, PSME2, RTCA, KARS1, IDH3G, ACP1, EMB, FABP5, H3-3A, SINHCAF,
PSMD6, TCP1, VPS28, RACK1, RPS3, TECR, ATP5PD, NT5DC2, SKP1, PROM1, BASP1, COPS5, MED31, FBL, PDHA1, DNAJA1, EEF2, PHAX, PPID, CDKN1C, NEUROD1, PRDX2, CKS1B, ATP5IF1, PGAM1,
COX7A2, PDCD6, PSMA7, RPS25, GET3, COQ7, CHGB, ZWINT, TRH, RPL3, RARS1, RPL18A, APOE, GYG1, PFDN6, CDC34, EIF3C, KRT18, ECHS1, RPS5, POMP, COXFA4, BNIP3L, GLRX5, MDK,
ACTC1, NDUFA6, UBXN1, PCNA, PSMA2, RPS15, CTSL, SSNA1, PSMB7, FAU, POLR2H, EMG1, PSMA6, EIF4A1, STMN3, ID3, DYNLRB1, RPS4XP3, MRPL20, GPX1, CDK2AP1, CNPY2, GNG3, JPT1, GPC3,
CADM1, TMA7, EEF1A1, MRPL24, HNRNPAB, PSMC5, CCT7, TMSB10, EAPP, PKM, ADSS1, PIGQ, RPL32, CDK4, RSL1D1, SUGT1, WDR74, TPI1, ATRAID, PMP22, PSMD12, RPL26, PAFAH1B3, YWHAZ, DUSP4,
NEUROG3, POP4, PHB1, PSMB3, CTNNB1, GAPDH, RAMAC, CPE, FDPS, SNRPD1, PSMD2, NEDD4, SLC25A4, HMGB1, FAM162A, PLRG1, SDHB, NSA2, NEDD8, MAP1LC3B, SF3B6

Experiment: NEUROG3 OE MOUSE GSE3653 CREEDSID GENE 2290 UP
